Gene list: CPC017 MCF7 24H-ag 494-10.0
Species: Homo sapiens
Database: Enrichr library LINCS L1000 Chem Pert
Set type: genes differentially expressed after treatment with a drug or compound
Resource: https://clue.io/

Up-regulated or higher (26):
- DNTTIP2 (deoxynucleotidyltransferase terminal interacting protein 2)
- FGA (fibrinogen alpha chain)
- C1orf56 (chromosome 1 open reading frame 56)
- HDC (histidine decarboxylase)
- AOX1 (aldehyde oxidase 1)
- TLE6 (TLE family member 6, subcortical maternal complex member)
- INPP4B (inositol polyphosphate-4-phosphatase type II B)
- USP14 (ubiquitin specific peptidase 14)
- DPY19L2P2 (DPY19L2 pseudogene 2)
- PRAF2 (PRA1 domain family member 2)
- ABCC6 (ATP binding cassette subfamily C member 6)
- BFAR (bifunctional apoptosis regulator)
- ATP6V0A2 (ATPase H+ transporting V0 subunit a2)
- ATP6V0C (ATPase H+ transporting V0 subunit c)
- FERMT2 (FERM domain containing kindlin 2)
- ESR1 (estrogen receptor 1)
- CORIN (corin, serine peptidase)
- SMC1A (structural maintenance of chromosomes 1A)
- EIF4B (eukaryotic translation initiation factor 4B)
- TSPAN3 (tetraspanin 3)
- PTK2B (protein tyrosine kinase 2 beta)
- ABCC8 (ATP binding cassette subfamily C member 8)
- AAK1 (AP2 associated kinase 1)
- BAHD1 (bromo adjacent homology domain containing 1)
- CMKLR1 (chemerin chemokine-like receptor 1)
- ADGRB1 (adhesion G protein-coupled receptor B1)

Down-regulated or lower (13):
- CCND2 (cyclin D2)
- RAB27A (RAB27A, member RAS oncogene family)
- GABRA6 (gamma-aminobutyric acid type A receptor subunit alpha6)
- SSTR3 (somatostatin receptor 3)
- ABCB6 (ATP binding cassette subfamily B member 6 (LAN blood group))
- ASH1L (ASH1 like histone lysine methyltransferase)
- FN1 (fibronectin 1)
- APOC4 (apolipoprotein C4)
- HEXIM1 (HEXIM P-TEFb complex subunit 1)
- CDKL3 (cyclin dependent kinase like 3)
- CAPNS1 (calpain small subunit 1)
- BRCA2 (BRCA2 DNA repair associated)
- ASGR2 (asialoglycoprotein receptor 2)
